Set: Determination Lsd1 Inguinal Ingwat GSE93293 1
Species: Mus musculus
Database: Enrichr library RNAseq Automatic GEO Signatures Mouse
Study: GSE93293
Set type: genes differentially expressed between conditions of a GEO RNA-seq study

Up-regulated or higher (250):
Pla2g7 Ntn1 Mapk13 Twf2 Pde8a Mapt Gng2 Itgb3 Ankrd9 Svip L3mbtl3 BC034090 Mfap4 Arl6 Pafah2 Cnksr1 Kcnc4 Kcnk2 Dnph1 Serpine2 Esrrb Igha Smtnl2 Ggh Lynx1
Praf2 Cend1 Syt11 Septin5 St6galnac4 Fbxo27 Spon1 Pctp Tmem176a Pkia Ppm1l Tma7 Ca2 Plk1 Col6a5 Vamp5 Acot6 Evc2 Clec12a Cers4 Gm13841 Cyp27a1 1700001O22Rik Paqr6 Aass
Zfp949 Fap Cystm1 Tmem107 Lgr6 Whrn Tfpi Vat1l Sack1a Tbx4 Pde6d Cldn7 Cox6b2 Guca1a Efemp2 Cpne4 Pcna-ps2 Gmpr Pgap4 Kctd1 Gmds Pcdh7 Atp6v0e2 Trim2 Syp
FUT10 Flywch2 St3gal5 Prr13 Gstt3 Epdr1 Tcea3 Tmem132a Popdc2 Bcat1 Tubg2 Fstl3 Map2 Eva1b Cbr3 Fam234b As3mt Hs6st2 Cacng7 Necab1 Shisa2 Plppr4 Got2 Glb1 Ephb6
Kyat1 Gpc1 Angptl1 Zfyve28 P3h4 Reep6 Hebp2 Ccnd2 Baiap2l2 Lix1 Chrna5 Slc66a3 Inpp5j Ntrk3 Armcx3 Taf9b Neurl1a Atp1b2 Zfp52 Arhgap36 Srpx2 Dhcr24 Grtp1 Serpinb6a Acot1
Adam23 Ica1 Atp10a Ucp2 Gpr156 Aimp2 Jakmip3 Adamtsl5 Atp5mc1 Grik5 H2-Q10 Cibar1 Plch2 C1qtnf7 Ift27 Gm6969 Gspt2 Rap1gap2 Aldh3b2 Slc25a4 Wwc1 Cdc50b Abat Tnfsf13b Mdga1
Slc25a21 Hspb2 Nqo1 Hk1 Cyp2d22 Smarcd3 Rfc4 Duoxa1 Uchl1 Camk2b Tuba4a Aprt Mmgt2 Uts2r Celf5 Shisa6 Tceal5 Sdc2 Zdhhc2 Pllp Fads2 Mal2 Gm43595 C1s1 Got1
Npr1 Fbxo2 Ak4 Stxbp2 Epb41l4b Capn6 Mmd2 Endod1 Sall2 Tpd52 3110070M22Rik Stbd1 Fibin Rragb Ckb Efna3 Sdc1 C1qtnf4 Stxbp6 Dusp14 Fuca2 Elovl4 Ctnnal1 Rftn2 Pak6
Eif4a2 Ak1 Cryab Rab11fip4 Dnajc18 Pfn2 Pwwp3b Golm1 Lgals3 Bin1 Cdhr5 Apbb1 Hapln4 Akr1b8 Kcne5 Prrt1 Aldh3b1 Gm8210 Nap1l5 Selenom Cd9 Dnajc22 Ptgs1 Sms Gltp
St6galnac6 Gm10709 Map1a Rilpl1 Cela1 Timp4 Slitrk5 Apod Hmgn3 Cideb Dync2li1 Ccdc8 Rom1 Peg10 S100b Syt17 Tspyl4 Fam3c Nipsnap1 Gipc2 Ankrd29 Ninl Nfe2l3 Aig1 Abcg4

Down-regulated or lower (250):
Gm20683, H4c8, D2hgdh, Pus7, Slc13a4, Robo4, Got1l1, Hacd2, Hibch, Pcdh1, Gm13340, Hsd17b10, Zwilch, Tbc1d16, Hoxc8, H3c15, Cfd, Ndc1, Mtor, Ets2, Aox1, Mmut, Tecpr1, Trim5, Lpl,
Anxa8, Gpr152, Clrn1, Syt12, Sorbs1, Klhl2, D3Ertd751e, Bend3, Cry2, Ehhadh, Gm57858, Acvr1c, Gm20458, Bcl2l13, Kdm1a, Pex19, Cog2, Pxmp4, Sesn2, Retsat, Ivd, Prorp, Tdrd7, Ca4, Cyp2e1,
Echdc1, Mgll, Epas1, A930033H14Rik, Gphn, Pcdhb7, L2hgdh, Gstz1, Ppargc1b, Ttc36, Ephx2, Abhd15, Klri2, Clpx, Hibadh, Hgsnat, Kyat3, Tmc5, RP23-414I24.11, Mocs1, Ptch1, Serpina3c, Hnmt, Trim12a, Mrpl48,
mt-Nd4, Aldh6a1, Dctn5, Mpdu1, Nadk, Wdr62, Tax1bp1, Pgap2, Cidec, H1f0, Dglucy, Cluh, Setd1a, Ate1, Chpt1, Btnl9, Gm44984, Nol6, Glb1l2, Rwdd3, Alox12, Slc27a1, Chdh, Plin4, Gzf1,
Bscl2, Xpc, Abcd2, mt-Nd2, Ampd3, Tbata, Paox, 9330159F19Rik, Arhgap29, Acox1, Sfxn1, Steep1, Trf, Trim30d, Nudt7, Ghr, Sepsecs, Gsto1, Tada2b, Gvin3, Glyctk, Cth, Trim34a, Mup7, Mccc1,
Sap130, Alcam, Rasa2, Stat5a, Slc22a3, Cep70, Ak2, Pex3, Agt, Pfkfb3, Aldh4a1, Septin10, St3gal3, Capza1, Ces1f, Shpk, Hp, Nkapl, Smurf1, Mgst1, Sphk2, Ppm1m, Grid2, Golga7b, Usp46,
Adcy6, Syt7, Slc9a6, Dpyd, Ldhd, Glis3, Coasy, Dgat1, Wfdc21, Gpt2, H2bc6, Snhg11, H2ac19, Kdr, Oplah, Elmod2, Spint1, Ca5b, Tmem120a, Gsta3, Atg16l1, Peli2, Esyt3, Papss2, Art2b,
Igfals, Clstn3, Larp1, Bcl2l10, Tbx18, Nrg4, Abcb6, Mup-ps12, mt-Atp8, Nln, Ccdc69, Fitm2, Stx17, Xpnpep3, Arhgap35, Lrpprc, Atrn, Rnf144a, Arel1, Hbb-bt, Cyyr1, Gm5617, Fhip1b, Pigq, Mfng,
Ikbkg, Pepd, Gpam, Acad11, Bahcc1, Pde1a, Ffar2, Rpl29, Adgrl4, mt-Nd4l, Gnpat, Zfp467, Slc25a16, Fbxl20, Fgl1, H2ac18, Tusc1, Wwc2, Bckdha, Bcl9l, Pus10, Fbxl4, Adtrp, H1f2, Ywhab,
Rprml, Nos3, Plpp6, Mpp1, Cd300lg, Stard4, Slc7a3, Lctl, Mknk2, Aldh1l1, Gvin1, Serpina3k, Mup3, Slitrk4, Cspg4, Mcm8, Lrp11, Sqor, Akap7, Rps13, Isoc2a, Gpat3, Aplnr, Pcca, Sort1
